Gene set: Genes Up-Regulated In iSPNs Of 3 Mon HdhQ170 Vs HdhQ20 PMID32681824
Species: Mus musculus
Database: Enrichr library HDSigDB Mouse 2021
Study: PMID:32681824
Set type: gene signatures collected for Huntington's disease research
Resource: https://www.hdinhd.org/

Genes (37):
Dact1, mt-Cytb, Hykk, Abca7, Faap100, Hapln4, Dpysl3, Gabra3, Spns2, Exd2, Slc5a5, Dhtkd1, Elavl2, Usp6nl, Traf3ip3, Casp3, Zfp36l1, Eea1, Phactr2, mt-Nd2, Ccdc117, Ggact, Fbxl4, Plod1, Fam107a,
Dpp10, Hcn3, Otx1, Col4a1, mt-Nd6, Cklf, Rprm, Lbhd1, Hmgb1, Cep78, mt-Co1, Vwa3a
